# CPC006 NCIH1694 6H-BRD-K49371609-0.09

Organism: Homo sapiens
Source: Enrichr library LINCS L1000 Chem Pert
Set type: genes differentially expressed after treatment with a drug or compound
Resource: https://clue.io/

Up-regulated or higher (106):
CD4, PDE4DIP, PKIG, XPNPEP2, UTP25, CDC40, ALDH18A1, ZNF783, CPNE6, KRT31, MTMR7, KCNK10, APMAP, ZNF329, ZNHIT6, JUN, LBR, IL17RC, MEIS3P1, ITGB5, CACNA1I, CYP2R1, INHBE, PPFIBP2, KCNH1,
HSPA13, KCNF1, ALDOC, PEA15, AKAP9, AFF1, ANK2, LMX1B, NCAPD3, GNAI3, DPT, APEH, DR1, HTR3A, CEP164, HDC, ATRX, VIPAS39, FAM234B, NCR3, ST8SIA3, FERMT2, PON1, SEC61A2, ZNHIT2,
BAZ2A, PMAIP1, KCNJ12, CAPN3, ARHGEF7, MT1G, PGRMC1, CALU, NSUN5P1, OR2W1, ASMT, LMO4, DPY19L4, ATP11B, CLN5, RBM6, EIF5A, ZNF79, GNL3L, ARL2BP, ATP8A1, KIF20A, MIS18A, DOCK6, CLEC7A,
MFNG, ERAP1, MAP2K2, CDC14B, HTR5A, ITGB6, RPS16, NPM1, FAM149B1, SNTB2, NRG1, TMEM230, BAHCC1, PLP2, ZNHIT3, KCNK5, CLN8, CD3G, APOA1, TCF3, GORASP2, CEP104, DOCK5, CCND2, PLA2G15,
AK2, ATAD2, PODNL1, DDX31, PAQR5, NBR1

Down-regulated or lower (63):
ATP8B2 TIMM17B ARF5 ADAM22 GATA2 BSPRY HSD17B11 BTD CORO1A CDV3 ZNF821 CSGALNACT2 CYP2E1 ABHD17A CALM1 CRYGC TCF3 BGN IKBKE CHST3 PPP1CA GABBR1 NUBP2 PRKACA AOAH
COL8A1 PRKCD GABRA6 LRP10 FGA GRIA4 CCHCR1 IDUA COPS8 GATA3 DNAJB2 NUP93 KDM5A TRPM3 EHD2 AJAP1 ITCH BMAL1 KIFBP CTNND1 ZNF862 GLOD4 ADH1B ARID4B MLLT11
OSBPL7 DOCK9 PAFAH1B1 CHRNA6 AP3S2 CSRP1 DHRS2 CNOT4 CASP7 CACYBP INO80B BDH2 ASPN
